Ivabradine (hydrochloride)_NCI-H2347
Homo sapiens, Harmonizome dataset Tahoe Therapeutics Tahoe 100M Perturbation Atlas

Ivabradine (hydrochloride) perturbation in NCI-H2347 cell line (Tahoe Therapeutics)

Set type: drug perturbation
Association: gene-drug perturbation associations by differential expression of gene following drug perturbation
Measurement: gene expression by RNA-seq

Increased expression (100):
- POTEF (POTE ankyrin domain family member F)
- NPM1 (nucleophosmin 1)
- PTMA (prothymosin alpha)
- MYH9 (myosin heavy chain 9)
- ASPH (aspartate beta-hydroxylase)
- RPS3 (ribosomal protein S3)
- ACTG1 (actin gamma 1)
- MYL6 (myosin light chain 6)
- HNRNPU (heterogeneous nuclear ribonucleoprotein U)
- LAMB3 (laminin subunit beta 3)
- HSP90AB1 (heat shock protein 90 alpha family class B member 1)
- RPL4 (ribosomal protein L4)
- RPL37A (ribosomal protein L37a)
- FN1 (fibronectin 1)
- DSCAM (DS cell adhesion molecule)
- RPL3 (ribosomal protein L3)
- AHNAK (AHNAK nucleoprotein)
- RPS12 (ribosomal protein S12)
- PRRC2C (proline rich coiled-coil 2C)
- CALR (calreticulin)
- SREK1 (splicing regulatory glutamic acid and lysine rich protein 1)
- HNRNPH1 (heterogeneous nuclear ribonucleoprotein H1)
- HNRNPA1 (heterogeneous nuclear ribonucleoprotein A1)
- APLP2 (amyloid beta precursor like protein 2)
- PPP1R15A (protein phosphatase 1 regulatory subunit 15A)
- RACK1 (receptor for activated C kinase 1)
- SET (SET nuclear proto-oncogene)
- SLC38A1 (solute carrier family 38 member 1)
- NAMPT (nicotinamide phosphoribosyltransferase)
- TPM3 (tropomyosin 3)
- HSPA5 (heat shock protein family A (Hsp70) member 5)
- HNRNPDL (heterogeneous nuclear ribonucleoprotein D like)
- ENO2 (enolase 2)
- PLEC (plectin)
- LAMC2 (laminin subunit gamma 2)
- KDM6A (lysine demethylase 6A)
- RPL23 (ribosomal protein L23)
- SDC4 (syndecan 4)
- RPL37 (ribosomal protein L37)
- EEF1A1 (eukaryotic translation elongation factor 1 alpha 1)
- EEF2 (eukaryotic translation elongation factor 2)
- DNAJC5 (DnaJ heat shock protein family (Hsp40) member C5)
- HSPA8 (heat shock protein family A (Hsp70) member 8)
- EIF4B (eukaryotic translation initiation factor 4B)
- LRRFIP2 (LRR binding FLII interacting protein 2)
- ENO1 (enolase 1)
- CSDE1 (cold shock domain containing E1)
- APP (amyloid beta precursor protein)
- EIF4A1 (eukaryotic translation initiation factor 4A1)
- RPS27A (ribosomal protein S27a)
- PCBP2 (poly(rC) binding protein 2)
- YTHDC1 (YTH N6-methyladenosine RNA binding protein C1)
- RPS17 (ribosomal protein S17)
- RPS29 (ribosomal protein S29)
- TRIO (trio Rho guanine nucleotide exchange factor)
- UCHL1 (ubiquitin C-terminal hydrolase L1)
- FAM13A (family with sequence similarity 13 member A)
- RPS8 (ribosomal protein S8)
- RPL5 (ribosomal protein L5)
- ERRFI1 (ERBB receptor feedback inhibitor 1)
- NAP1L1 (nucleosome assembly protein 1 like 1)
- EEF1D (eukaryotic translation elongation factor 1 delta)
- BHLHE40 (basic helix-loop-helix family member e40)
- RBM39 (RNA binding motif protein 39)
- NCKAP1 (NCK associated protein 1)
- SPTBN1 (spectrin beta, non-erythrocytic 1)
- VEGFA (vascular endothelial growth factor A)
- RPL9 (ribosomal protein L9)
- RPL14 (ribosomal protein L14)
- EIF3A (eukaryotic translation initiation factor 3 subunit A)
- MCL1 (MCL1 apoptosis regulator, BCL2 family member)
- KDM3A (lysine demethylase 3A)
- CLIP4 (CAP-Gly domain containing linker protein family member 4)
- RPL27 (ribosomal protein L27)
- RPL7 (ribosomal protein L7)
- TNIP1 (TNFAIP3 interacting protein 1)
- HDGF (heparin binding growth factor)
- SLC2A1 (solute carrier family 2 member 1)
- GPX4 (glutathione peroxidase 4)
- ELP2 (elongator acetyltransferase complex subunit 2)
- DYRK1A (dual specificity tyrosine phosphorylation regulated kinase 1A)
- UBR4 (ubiquitin protein ligase E3 component n-recognin 4)
- EIF4A2 (eukaryotic translation initiation factor 4A2)
- RSRC2 (arginine and serine rich coiled-coil 2)
- PPP2R2A (protein phosphatase 2 regulatory subunit Balpha)
- DUSP10 (dual specificity phosphatase 10)
- WAC (WW domain containing adaptor with coiled-coil)
- EIF3E (eukaryotic translation initiation factor 3 subunit E)
- RBM25 (RNA binding motif protein 25)
- UBR5 (ubiquitin protein ligase E3 component n-recognin 5)
- RBM33 (RNA binding motif protein 33)
- RYK (receptor like tyrosine kinase)
- GOLGA4 (golgin A4)
- POLR2B (RNA polymerase II subunit B)
- USP9X (ubiquitin specific peptidase 9 X-linked)
- DIAPH1 (diaphanous related formin 1)
- MDM2 (MDM2 proto-oncogene)
- ANP32B (acidic nuclear phosphoprotein 32 family member B)
- PTP4A2 (protein tyrosine phosphatase 4A2)
- FLNB (filamin B)

Decreased expression (100):
- GAPDH (glyceraldehyde-3-phosphate dehydrogenase)
- ITGA2 (integrin subunit alpha 2)
- IGFBP3 (insulin like growth factor binding protein 3)
- ERO1A (endoplasmic reticulum oxidoreductase 1 alpha)
- HMGA1 (high mobility group AT-hook 1)
- ZFP36L1 (ZFP36 like 1 zinc finger CCCH-type)
- HSP90AA1 (heat shock protein 90 alpha family class A member 1)
- IFI16 (interferon gamma inducible protein 16)
- LPP (LIM domain containing preferred translocation partner in lipoma)
- GPRC5A (G protein-coupled receptor class C group 5 member A)
- UBC (ubiquitin C)
- TSC22D2 (TSC22 domain family member 2)
- NUCKS1 (nuclear casein kinase and cyclin dependent kinase substrate 1)
- CCND1 (cyclin D1)
- CD2AP (CD2 associated protein)
- SERPINB1 (serpin family B member 1)
- HSP90B1 (heat shock protein 90 beta family member 1)
- RAB11FIP1 (RAB11 family interacting protein 1)
- NDRG1 (N-myc downstream regulated 1)
- WSB1 (WD repeat and SOCS box containing 1)
- DDX60 (DExD/H-box helicase 60)
- PDIA3 (protein disulfide isomerase family A member 3)
- MXD1 (MAX dimerization protein 1)
- S100A10 (S100 calcium binding protein A10)
- H1-0 (H1.0 linker histone)
- TM4SF1 (transmembrane 4 L six family member 1)
- TANC2 (tetratricopeptide repeat, ankyrin repeat and coiled-coil containing 2)
- LY6E (lymphocyte antigen 6 family member E)
- RAB7A (RAB7A, member RAS oncogene family)
- MT2A (metallothionein 2A)
- PHLDA1 (pleckstrin homology like domain family A member 1)
- IFI27 (interferon alpha inducible protein 27)
- ARF1 (ARF GTPase 1)
- PARP14 (poly(ADP-ribose) polymerase family member 14)
- LIMCH1 (LIM and calponin homology domains 1)
- VDAC1 (voltage dependent anion channel 1)
- RBPJ (recombination signal binding protein for immunoglobulin kappa J region)
- S100A6 (S100 calcium binding protein A6)
- TOP2A (DNA topoisomerase II alpha)
- MYO1E (myosin IE)
- BLZF1 (basic leucine zipper nuclear factor 1)
- RNF213 (ring finger protein 213)
- CCNI (cyclin I)
- TMEM263 (transmembrane protein 263)
- RPL8 (ribosomal protein L8)
- F11R (F11 receptor)
- NPEPPS (aminopeptidase puromycin sensitive)
- MAP1B (microtubule associated protein 1B)
- IFI6 (interferon alpha inducible protein 6)
- TMEM123 (transmembrane protein 123)
- HSPB1 (heat shock protein family B (small) member 1)
- OSMR (oncostatin M receptor)
- MX2 (MX dynamin like GTPase 2)
- TMSB10 (thymosin beta 10)
- OAS3 (2'-5'-oligoadenylate synthetase 3)
- G0S2 (G0/G1 switch 2)
- AP3B1 (adaptor related protein complex 3 subunit beta 1)
- VCL (vinculin)
- LOC112694756 (uncharaterized LOC112694756)
- SMURF1 (SMAD specific E3 ubiquitin protein ligase 1)
- EXT1 (exostosin glycosyltransferase 1)
- KRT19 (keratin 19)
- WASF2 (WASP family member 2)
- LDHA (lactate dehydrogenase A)
- GNAS (GNAS complex locus)
- FBXO32 (F-box protein 32)
- MRPS6 (mitochondrial ribosomal protein S6)
- EIF2AK2 (eukaryotic translation initiation factor 2 alpha kinase 2)
- TAPBP (TAP binding protein)
- STEAP4 (STEAP4 metalloreductase)
- CSTB (cystatin B)
- SP100 (SP100 nuclear body protein)
- CD44 (CD44 molecule (IN blood group))
- TUBA1B (tubulin alpha 1b)
- PLOD2 (procollagen-lysine,2-oxoglutarate 5-dioxygenase 2)
- TPI1 (triosephosphate isomerase 1)
- IFITM3 (interferon induced transmembrane protein 3)
- CD55 (CD55 molecule (Cromer blood group))
- ZBTB38 (zinc finger and BTB domain containing 38)
- MARCKS (myristoylated alanine rich protein kinase C substrate)
- SOX4 (SRY-box transcription factor 4)
- F3 (coagulation factor III, tissue factor)
- NAV2 (neuron navigator 2)
- SEPTIN11 (septin 11)
- DSG2 (desmoglein 2)
- MDK (midkine)
- CTSD (cathepsin D)
- CLDN4 (claudin 4)
- CASK (calcium/calmodulin dependent serine protein kinase)
- MAML2 (mastermind like transcriptional coactivator 2)
- TPT1 (tumor protein, translationally-controlled 1)
- ARHGAP5 (Rho GTPase activating protein 5)
- LMO7 (LIM domain 7)
- ALCAM (activated leukocyte cell adhesion molecule)
- PALLD (palladin, cytoskeletal associated protein)
- PABPC1 (poly(A) binding protein cytoplasmic 1)
- TNFRSF10D (TNF receptor superfamily member 10d)
- GNB1 (G protein subunit beta 1)
- ANKIB1 (ankyrin repeat and IBR domain containing 1)
- INPP4B (inositol polyphosphate-4-phosphatase type II B)
